# TOMM5

Organism: Homo sapiens
Source: CM4AI KOLF21J CRISPRi Gene Perturbation Atlas, Harmonizome

Up-regulated genes (195):
A3GALT2, ABCC12, ABCC9, ABHD2, ACKR2, ADAM8, ADGRE3, AKNAD1, ANKRD24, ANKRD60, ANXA2R, ANXA5, APOA5, AQP3, ARHGEF17, ASCL3, ATOH8, BTK, C1QTNF9, C3AR1, CALCA, CARD6, CCDC159, CCDC83, CCNI2,
CD19, CD28, CDH22, CDKN2A, CELA3A, CFAP52, CFI, CHAD, CLEC7A, CPQ, CST7, CTSA, CTSO, CXCL16, CXCR6, DAZL, DBX2, DCAF4L1, DCHS1, DEGS2, DGKE, DHRS9, EFCAB9, EIF4E1B, EPHA5,
EPO, ESCO1, FAM151A, FAM86B2, FAXDC2, FGF12, FLRT3, FNDC1, FRK, FUT1, FYTTD1, GABRR1, GALNT5, GALNTL5, GASK1B, GJD2, GNG7, GNGT2, GNLY, GNRHR, GOLGA6C, GOLGA6L4, GOLGA8H, GPC3, HOXC13,
HTRA3, HUS1B, IDH3B, IGIP, IGSF8, ITGA10, IZUMO4, KANSL1, KAZALD1, KCNA7, KCND2, KCNK4, KCNN4, KIAA0586, KIAA1549, KLHL12, KRT222, LAMB4, LCN15, LDLRAD3, LILRB3, LIMK1, LOC122539214, LRRC25, LRRC72,
LRRIQ4, LSP1, LVRN, MAGEB17, MAGED4, MCTP2, MED11, MEOX1, MIGA2, MLX, MOS, MS4A6E, MYO1A, NFATC2, NFE2, NMNAT1, NOBOX, NOG, NYX, OR52D1, OR8J1, PADI1, PCDHGA12, PCDHGA4, PDCL2,
PDZRN3, PEAR1, PIK3C3, PITX3, PLB1, PLIN1, POLR2K, POTEF, PPP2CA, PRH2, PROB1, PROC, PRPH, PRSS51, PSG8, RASGRP2, RBAK, RBM20, RBMXL2, RGS8, RNGTT, RSPH10B, RSPO3, SAAL1, SCARA3,
SCARF1, SCGB1A1, SEPTIN14, SERPINB5, SFTPB, SHC4, SIM2, SLC22A9, SLC25A37, SLC28A1, SMIM23, SMOC2, SOAT2, SPDYE5, SPDYE9, ST6GALNAC1, ST8SIA4, STK31, STYXL2, TAS1R1, TAS2R1, TAS2R13, TAS2R3, TBX1, TBX15,
TBX19, TDRD9, TGM1, THSD1, THSD8, TMEM89, TNFSF15, TPRX1, TRIM31, TXNDC12, UBQLNL, UMOD, UPK3A, USP26, UTS2B, XCL1, ZIC4, ZNF224, ZNF736, ZP2
